LJP007 MCF7 24H-HG-9-91-01-3.33
Homo sapiens, Enrichr library LINCS L1000 Chem Pert

Set type: genes differentially expressed after treatment with a drug or compound
Resource: https://clue.io/

Up-regulated or higher (38):
- ADAMTS1 (ADAM metallopeptidase with thrombospondin type 1 motif 1)
- AGR2 (anterior gradient 2, protein disulphide isomerase family member)
- AQP1 (aquaporin 1 (Colton blood group))
- BCL2 (BCL2 apoptosis regulator)
- CHI3L1 (chitinase 3 like 1)
- DCN (decorin)
- DDR1 (discoidin domain receptor tyrosine kinase 1)
- ELAVL1 (ELAV like RNA binding protein 1)
- ERBB2 (erb-b2 receptor tyrosine kinase 2)
- FADS1 (fatty acid desaturase 1)
- GPC4 (glypican 4)
- GPI (glucose-6-phosphate isomerase)
- GULP1 (GULP PTB domain containing engulfment adaptor 1)
- H1-2 (H1.2 linker histone, cluster member)
- HBD (hemoglobin subunit delta)
- HCP5 (HLA complex P5)
- HLA-DQA1 (major histocompatibility complex, class II, DQ alpha 1)
- HSP90B1 (heat shock protein 90 beta family member 1)
- IER3 (immediate early response 3)
- IRS2 (insulin receptor substrate 2)
- ITGB5 (integrin subunit beta 5)
- KDELR3 (KDEL endoplasmic reticulum protein retention receptor 3)
- MYLK (myosin light chain kinase)
- NTS (neurotensin)
- PCDH9 (protocadherin 9)
- PDIA3 (protein disulfide isomerase family A member 3)
- PDZK1 (PDZ domain containing 1)
- PTGDS (prostaglandin D2 synthase)
- PTP4A1 (protein tyrosine phosphatase 4A1)
- SERPINI1 (serpin family I member 1)
- SH3BP5 (SH3 domain binding protein 5)
- STC1 (stanniocalcin 1)
- STK26 (serine/threonine kinase 26)
- TCL1A (TCL1 family AKT coactivator A)
- TFF1 (trefoil factor 1)
- TMEM47 (transmembrane protein 47)
- TRIM2 (tripartite motif containing 2)
- XIST (X inactive specific transcript)

Down-regulated or lower (56):
ACKR3 AKR1B10 ALDH1A1 ALDH1A3 ATP9A AZGP1 CDC42 CHIC2 COTL1 CTSH DDX3Y EIF1AY F2RL1 FABP5 FBN2 FLNB GATA6 GPRC5A GRWD1 HES1 HK2 ID2 IGF2BP3 KDM5D KLF10
KLK10 KRT23 LSM5 MARCKS MGLL MT1E MT1F MT1H MT1HL1 MT1M MT1X NEFL NOTCH1 NRIP1 NUP62 PFKFB3 PLK2 PLSCR3 PRKCD PTGER4 RND3 RPS4Y1 RRAS2 S100A6 SELENOW
SLC16A1 SPOCK1 SRI SRSF7 TNS3 UGDH
